SLC2A4RG
Homo sapiens, Harmonizome dataset LINCS L1000 CMAP CRISPR Knockout Consensus Signatures

SLC2A4 regulator. The protein encoded by this gene is a nuclear transcription factor involved in the activation of the solute carrier family 2 member 4 gene. The encoded protein interacts with another transcription factor, myocyte enhancer factor 2, to activate transcription of this gene. [provided by RefSeq, Jul 2008] (NCBI Entrez Gene Database, 56731)

Link: https://ncbi.nlm.nih.gov/gene/56731
Set type: gene perturbation
Association: gene-gene associations by differential expression of gene A following perturbation of gene B
Measurement: gene expression by L1000 assay

Increased expression (250):
GAPDH, PROM1, GCA, SNCA, DOK5, ADD3, HBB, EVI2A, LTF, TNNT1, DLK1, AK4, NIBAN1, RARRES1, LXN, EMX2, MYBPC1, LCN2, CPVL, TMOD1, SLN, NDUFB5, MLF1, LDB3, MGAM,
TXNDC9, CXCL12, SELL, GSTO1, PPBP, ATP5F1C, TMEM38B, LRRC17, PADI2, STEAP1, IFITM1, TMEM14B, RGS10, TFPI, HBD, PTK2, CCNG1, CHEK2, SLC15A2, PITX3, TIMM22, FAM171A1, NPY, IGFBP2, VCAM1,
COMMD8, LACTB2, MAL, ANPEP, SLC2A5, TCEAL1, PFDN5, IFITM2, TPM2, MYL6B, ACE2, NRGN, ADAMTS1, MRPS16, MYH2, SLC17A3, ALOX5, CYBRD1, CETN2, NDFIP1, ADGRE1, SLC16A4, DNTT, GMPR, ECI2,
MYL1, RPL36, COX7A2L, SELENOP, GYG1, F2RL1, CHCHD2, RPA3, BBOX1, CSRP3, ACTN2, IL15, DIRAS3, MYL2, LOX, BAMBI, LPAR6, SPARC, SRGN, CRYL1, C1orf54, FABP7, CDH2, GYPC, VCAN,
LY96, ATRAID, EAPP, RGS4, CLU, SKP1, MCUB, ICAM2, IFITM3, LYZ, NSL1, MSMO1, NME5, GLIPR1, DCK, IFT52, WT1, LMO2, SH3BGR, BIN1, MNDA, POLE2, SIRT5, SELENOW, PIGP,
MYOZ2, SAR1B, WFDC2, TNNI1, SVIL, DYRK4, ACYP2, SNHG32, GPR65, CDH6, MYOT, UGT2A3, GALNT3, SAMSN1, FHL1, AKR7A2, GUCY1B1, APOBEC3G, GNG10, LSM2, TRMT2B, TPM4, SNUPN, MSRB2, RPP40,
PRKCH, UCHL1, DEPTOR, PLSCR1, TPM3, CFI, ENPEP, MRPL40, ALAS2, BET1, DEFA6, LILRA2, POLB, RPL35A, TMEM47, CXCL8, SLC22A4, NTS, GDI2, ACAT2, ASRGL1, PHYH, GUCY1A1, PLGRKT, MXRA7,
SMPX, ANKRD13C-DT, MAGT1, SLC44A4, CRIPT, PRDX3, TSNAX, TIMM9, SKIC8, ABCC4, RCN2, DRC9, MB, PRKD3, PRUNE2, IMPDH2, AGT, CASP2, CD48, MUC16, MYL11, GALNT1, ATP2A1, GOLGA7, DEFA5,
PPP3CB, BST1, PLAGL1, KLHL41, MYL3, VBP1, SLCO4C1, CNIH1, PNMA2, RPL29, EFEMP1, RHOBTB1, CEACAM8, PTPRD, AHCY, B3GNT1, AKAP7, GSTM3, IDH2, AQP1, SESN1, KCNJ15, NUP37, NAB1, MRPL57,
TSPAN6, ZBED8, ABHD10, RSL24D1, CCT4, CD300A, YPEL5, RWDD2B, SLC4A4, MAT2B, CSGALNACT1, MYOM2, TLR1, RPS14P3, CLDN10, DEPP1, EFHC2, NPC2, ZNF467, NIPSNAP1, MRPS33, MYOM1, ARID4A, CD2, TFEC

Decreased expression (249):
NFATC3, USP7, MGLL, NVL, KRT14, NEAT1, SCGB2A2, CD40, TIMP3, IRS2, PTCH1, KRT17, HSPA1A, GSE1, CES1, PKD1P1, APOD, ACTN4, SLIT2, NPIPA1, XIC, SLC7A5, DEGS1, NELL2, GOLGA8A,
LAMB3, TNS3, NCOR2, PBX3, COL7A1, SERPINB5, AKR1C2, POU2AF1, PLXNA1, AOPEP, SFN, IRS1, TOX3, DSP, LYPD3, RARRES2, PLXNB2, BRD4, NAV2, PNN, TMEM45A, EMP2, CAV1, IGF2R, ACADVL,
DYNLL1, G0S2, AGR2, AEBP1, SRRM2, DNMT1, DDX3X, CDK5RAP3, GAL, PLEKHM1, MYO1B, CCL19, PPL, ARL4A, EZR, ZBTB35, PNISR, EXPH5, KPNB1, KRT16, CALML5, TENT5A, CCNA2, TPD52, CCN2,
PEG10, ADGRF5, SIDT2, TPSAB1, KRT15, ITPR3, MAPK8IP3, NBPF10, CTSA, UXT, AKR1C1, FBLN2, COL16A1, CST1, SOX4, EPB41L4B, SLTM, NXF1, PUM1, SLC38A1, RFTN1, AHNAK, CEACAM7, ESRP2, SLC35D1,
LUC7L, HEATR1, FBLN1, CXCL14, RAPSN, MCOLN1, STIP1, GLOD4, CXCL9, CEACAM6, CDA, TCTA, SLC2A6, OPN3, SNRNP70, CPT1A, RBM26, TRIO, CFTR, RABEP2, ACSL1, EXT1, PDZD2, TSC2, SKIC2,
TRIB3, AP3D1, LEF1, TXLNA, ADGRG2, S100A2, C4BPA, INHBB, RRBP1, RBM6, STK10, PAX5, TP63, NXN, PPFIBP2, NEFH, COL4A2, AQP3, BAZ2A, DOCK9, SWAP70, HOPX, TWIST1, FADS3, ABCC1,
SPINK5, USP47, ZZEF1, RHBDF1, MICAL1, BRD2, PRKD2, PRPF3, SCGB1D2, SERTAD2, EGR1, GSPT1, DUSP6, SLC75A1, CCNL2, TAGLN, SERINC5, MAN2C1, HSPA9, MEST, SLC43A3, ABCG1, SPRY4, FUS, TUBB2B,
AMOTL2, MKNK2, ANKRD11, HNRNPM, PILRB, PERP, MED13, ATP1A1, IGHMBP2, SEC14L1, C1orf56, RGS16, SMARCC2, SETD5, SLC39A6, FLNA, CST6, NOTCH1, MGRN1, SFTPB, ADCY9, INSR, AKAP9, ZMYND8, RBBP6,
MLPH, PPFIA1, KRT1, SLC39A8, KLC1, NAPA, FGFR1, ZC3H11A, MXRA5, SUSD6, KLF5, CYP4B1, KCTD5, HNRNPA2B1, AVIL, SPRED2, PI4KA, AKAP8L, GREM1, CBX1, HK2, GPR87, MIR22HG, SLC20A1, LMNA,
ZBTB7A, HMOX1, TOMM40, IFI27, CHKA, SPAG9, SLCO4A1, NAXD, PRRC2C, CD79A, GOLGB1, SH3BGRL3, KMT2A, EIF3B, PIEZO1, KANK1, BTG1, KLF4, MARK1, NPC1, ADH1B, MICALL2, ZMIZ1, HERC1
